Organism: Homo sapiens
Source: Enrichr library LINCS L1000 Chem Pert
Set type: genes differentially expressed after treatment with a drug or compound
Resource: https://clue.io/

Up-regulated or higher (68):
AASS, ADCY2, ADRA2C, AGFG2, AKAP13, AKAP8L, AKAP9, ALDOB, AMT, AMZ2, ANXA2P1, ANXA2P2, AP2S1, ASGR2, ASRGL1, ATG4B, BCLAF1, BLK, BMP8A, BNC2, BRCA2, BSPRY, C2orf68, C5, C6orf62,
CALM3, CCL25, CD81, CDHR1, CEP97, CHAF1B, COL11A2, CYLD, DICER1, DVL1, EIF3A, EML3, EPOR, ERLIN1, FNBP1, HDGFL3, HNF4G, HSD17B11, HSP90B1, HSPH1, IGHM, ISOC1, KANSL1L, KLHL21, LOXL1,
LYRM1, MELK, MPIG6B, NREP, POLD4, PTK2B, RETREG2, RITA1, SH3BP5, SLC27A3, SMC1A, SYNGR3, TGFB2, TMEM258, UBE2C, UBE3B, UTP14A, ZNF586

Down-regulated or lower (54):
AKR1C1, AKT1, ALCAM, ALX3, ANAPC5, AOX1, API5, APOA1, APRT, ART3, AURKA, BMAL1, CACNB2, CCDC33, CCDC40, CD63, CDKN2D, COX7A2, COX7B, CPNE6, CYTH1, DNAH6, EFNA4, EGFR, ENOPH1,
ERBB3, ETV5, FAIM, GALE, H2BC8, HTR3A, IFFO1, ITGBL1, KIF3B, LDAH, LPGAT1, NAV2, NRXN2, OR7C1, POLB, PVALB, PVR, SPAG7, SPICE1, TALDO1, TANC2, TEAD3, TFAP2A, TMEM97, TNFRSF25,
TUBB6, XBP1, ZNF821, ZNF83

Set: CPC006 HCC515 6H-arachidonyl trifluoro-methyl ketone-80.0
